Organism: Mus musculus
Source: Enrichr library TF Perturbations Followed by Expression
Set type: genes differentially expressed after knockdown, knockout, mutation or overexpression of the named gene
Resource: http://www.ncbi.nlm.nih.gov/geo/

Up-regulated or higher (274):
Npm1, Ccl2, Cdk4, Wdr6, Slc39a1, Plac1, Magoh, Slc16a1, Nap1l1, Aprt, Snrpe, Il1rl1, Mcfd2, Pdpn, Rbm3, Pcdhga10, Gja1, Papss1, Cebpd, Scpep1, Set, Mrfap1, Hmgb1, Ank1, Gcsh,
Srsf9, Pcolce, Swi5, Ccl7, Rpl39, Erh, Scap, Plpp3, Ugdh, Rpl22l1, Arhgdib, Stmn1, Steap1, Krtcap2, Oxct1, Rcn2, S100a6, Casp8, Hmga2, Gnb2, MT2A, Ankrd1, Uqcrh, Nop58, Tipin,
Rps18, Gtf3c5, Serinc1, Rbbp4, Nme1, Anxa3, S100a4, Arpc3, Tma7, Trim28, Wwtr1, Tmem98, Hspa5, Pgrmc1, Pdcd5, Akap12, Rps23, Naa20, Tk1, Prdx2, Mex3c, Pdlim2, Mtx2, Gsto1, Dcn,
Rplp2, Crtap, Spcs2, S1pr3, Rpl36a, Rps8, Cav1, Tomm6, Crabp1, Timp1, Csf1, Tceal9, Gas1, Basp1, Fnip2, Lsm4, Dpy19l1, Slc25a5, B4galt1, Dpt, Gng5, Mpc1, Rpl10a, Col3a1, Arpc2,
Cnpy4, Cks1b, Pbdc1, Nckap1, Sorbs3, Dram1, SAA3P, Bex3, Gpx1, Lmnb1, Snrnp27, Hspa4l, Esd, Srsf5, Mettl9, Rpl7a, Snap47, Rpl19, Grem2, Spp1, Ifitm2, Pnp, Rab9, Tjp1, Rps27l,
Ppm1g, Gstp1, Nptx1, Zcchc24, Tmem165, Tmbim6, Rpl23a, Selenok, Eif3i, Hacd1, Emilin2, Rpl9, Tmem176b, Clmp, Cbx6, Ap3s1, Jup, Rpl12, Ckap4, Mapk3, Ahnak2, Pebp1, Dek, Sptssa, Anp32b,
Alox5ap, U2af2, Cnih1, Gask1b, Csrp2, Twist2, Mn1, Lgals3, Mdh2, Tsen34, Hint1, Ccnb2, Paics, Kpna2, Gng10, Calm1, Cacybp, Rps11, Sod2, Serpinf1, Ap2m1, B2m, Hmgb3, Anxa1, Slc7a5,
Dhx15, Sumo2, Rad21, Dync1i2, Ccz1, Ube2c, Snrpg, Nedd4, Ube2e3, Nfix, Lclat1, Cs, Uba2, Tceal8, Cyb5a, Ywhae, Vim, Cstb, Slc24a3, Cebpb, Slc25a4, H2az1, Capza2, Ifitm3, Tm4sf1,
Cbx3, Spcs3, Thbs1, Cxcl12, Lmo4, Tmco1, Shisa5, Rnf19b, Kdelr1, Dazap2, Ugt1a10, Hnrnpa0, Ctsb, Rps27a, Rnh1, Idh2, Arpc5, Septin2, Ciao2a, Cbfb, Morf4l2, Rps3, Snhg8, Gpx8, Pkd2,
Tspan31, Ptbp1, Hnrnph1, Fscn1, Dynlrb1, Rpl13a, Rps13, Vmp1, S100a13, Rpl11, Slc25a3, Sfr1, Glrx, Cck, Ptma, Atp5mc3, Rhoa, Hmgb2, Csde1, Pcna, Tpm4, Nutf2, Actr2, Lhfpl6, Pdgfc,
Pttg1, Ap2b1, Eef1g, Plp2, Cse1l, Arglu1, Rpl18a, Vcam1, Thbs2, Nfkbia, Ptges3, Hdgf, Mmp3, Hnrnpu, Rpl39l, Arhgdia, Naxe, Grn, Fndc3b, Ctsl, Atp5pf, Tfdp1, Capns1, Tns3

Down-regulated or lower (264):
Accs, Acly, Acot7, Acta2, Actb, Actc1, Actg1, Actg2, Adamtsl2, Agpat4, Aldoa, Ankrd50, Anxa5, Anxa6, Arl6ip5, Asns, Atf4, Atp1b3, Atp5f1a, Atp5mf, Atp6v1g1, Bgn, Bnip3, Bok, Bsg,
Ccn4, Ccnd3, Cct7, Cd82, Cdc34, Cdh15, Cdkn1a, Ckb, Cnbp, Cnksr3, Cnn3, Col4a1, Col4a2, Col5a2, Cops9, Cox5b, Csnk2b, Csrp1, Ctnnb1, Ctsz, Cystm1, Dbn1, Ddb1, Ddit4, Dhcr24,
Dhcr7, Dll1, Dnajc5, Dstn, Eef1a1, Eef2, Efhd2, Ehd4, Eif3f, Eif3k, Eif4ebp1, Elmod2, Elovl5, Emc3, Ero1a, Etfb, Fam107b, Fam117a, Fam162a, Fam98a, Fasn, Fbln2, Fbln5, Fcf1, Fdft1,
Fdps, Fermt2, Fn1, Fth1, Fyn, Gadd45b, Gal3st2, Gapdh, Gars1, Rgs16, Glrx5, Gna11, Gpc1, H19, Hk1, Hk2, Hmgcs1, Hmox1, Hsd17b7, Hspa8, Hycc1, Idi1, Igfbp7, Inpp5a, Jpt1,
Klhl22, Lamp1, Ldha, Lgals1, Litaf, Lmnb2, Lrrc47, Lsm14b, Lss, Lxn, Maged1, Map1lc3a, Map2k1, Map7d1, Mapkapk2, Mars1, Med28, Megf10, Memo1, Midn, Mif, Mrps6, Msmo1, Msn, Psap, Mtch1,
Mvd, Mycl, Myl12a, Myl6, Mymk, Myo18a, Myog, Ndufa13, Ndufs3, Ndufv3, Nsdhl, Nudt3, Oaz1, Olfml2b, P4ha1, P4ha2, P4hb, Pbxip1, Pcyt2, Pepd, Pex19, Pfkl, Pfn1, Pgam1, Phlda3,
Phlpp1, Pigq, Pip4k2a, Pkia, Pkm, Plpp1, Pls3, Polr2i, Polr2l, Polr2m, Postn, Ppib, Ppp1r14b, Prep, Prkar1a, Prpf19, Prrc2b, Prune2, Psmb4, Psmb7, Psmc2, Psmc3, Psmc5, Lars1, Pxn,
Rab7, Racgap1, Rap1gap2, Rhob, Rhoq, Rnf217, Rpa1, Rpl27a, Rpl3, Rpl37a, Rpl4, Rpl41, Rpl7, Rplp0, Rplp1, Rps10, Rps15, Rps17, Rps2, Rps28, Rps6ka2, Rps6ka4, Rrm2, Rrp1, S100a11,
Sars1, Scarb2, Septin9, Serf2, Serpinh1, Sh3glb1, Sil1, Slc2a6, Smarcd3, Smim11, Acat2, Sorcs2, Sparc, Spg21, Sptbn1, Sqle, Sqstm1, Srp14, Srp68, Stip1, Sun1, Svbp, Svil, Syt13, Tacc2,
Tagln, Tdg, Tgfb3, Timm17a, Timm23, Tmcc3, Tmem115, Tmsb10, Tmsb4x, Tnip1, Tnnc1, Tnnt2, Tpi1, Tpm1, Tpm2, Tpt1, Traf3, Trappc2l, Tspan33, Ttc28, Tuba1b, Tuba4a, Tubb2a, Tubb2b, Tubb6,
Ubc, Ube2d1, Ube2g2, Ube2s, Vasp, Vcp, Wdr1, Wfs1, Ybx3, Ywhab, Zbtb18, Zdhhc16, Zyx

Gene list: MYOD1 MUT MOUSE GSE6487 CREEDSID GENE 1179
Study: GSE6487
